Organism: Mus musculus (genes given as human orthologs)
Source: Harmonizome dataset GEO Signatures of Differentially Expressed Genes for Gene Perturbations
Set type: gene perturbation
Association: gene-gene associations by differential expression of gene A following perturbation of gene B
Measurement: gene expression by microarray

Increased expression (205):
MYCBP2, TMEM101, PLEK, RNF6, CD9, ELAC1, GIP, SMIM22, KRTAP26-1, GOLM1, IGFBP1, GREM2, ACOT1, PSEN2, CYP2C18, FLVCR2, CCND1, HPX, CHKA, CXCR6, DAG1, MAP2K4, IFFO1, TUBA8, RGS16,
CLTB, EMP2, CNPY2, ASGR1, PPIA, GPR22, IFIT3, PLA2G5, LEPR, VAV2, SLC12A4, PTGDS, ZCRB1, LIPC, GADD45B, RNF139, PHF11, MCL1, NMI, ABHD2, CCDC187, OAS2, BMAL1, CXXC1, ASS1,
GSC, LPL, KCNV1, NLRC5, ABI1, RXFP2, CSDE1, KMT2B, GBP6, TEAD1, KCNH1, CYP17A1, RPL19, BCL2L2, TEX19, PCDH18, ABCA8, LRRC8C, SASS6, DCBLD1, USP18, PTCHD4, MRPL58, RETREG1, PTGR1,
NAIP, SLCO2A1, LRRC23, ELAC2, ZBTB16, LPIN1, SLC16A11, FMO3, PNMA3, PPP1R3G, NR0B2, PNCK, RHBDD2, CCDC97, KCNMB4, HSD17B6, CBR1, MPZL1, SHOC2, ZAN, IGFBP2, OR5D16, CDH1, APOF, CLIP3,
GBP7, BOLA1, TSPAN5, RNF144A, TP53INP1, BCL2L10, SAMD9L, ABCB1, FXYD3, TMEM198, POLE2, EIF5, MBNL2, VWC2, PNRC2, OSGIN1, ABCD2, TCF24, LY6E, ZNF800, OLAH, FABP5, BCL6B, PLXNA2, PROCR,
JDP2, LGALS3BP, ETNPPL, OASL, TMTC2, NPAS2, MARCHF10, CENPO, RWDD1, PCSK1, SLC38A10, CCDC136, TM4SF5, PRSS8, GJB6, TCIRG1, CLDN7, IP6K2, TCFL5, STEAP2, TENT5A, ABCG5, OTX1, TMEM51, LATS2,
DOK4, HMOX1, NXPH1, RENBP, IRF7, MTHFD1L, NIPAL1, GSTM1, MVB12A, OLIG3, MARCHF11, IFIT1B, SLC51B, LPAR3, TRIM66, SLC22A17, NDRG1, ABCG8, FASTKD2, PPARGC1A, DIS3, EIF4EBP2, CYP39A1, CACNB3, IFI44,
GLS, SCEL, DMBT1, SH2B2, STX11, GBP4, GNG11, RSAD2, PROM1, OAS1, RPL13, VLDLR, ARHGEF39, NCCRP1, FST, CNTN5, VEGFB, TMEM25, SPZ1, SF3B5, CXCL13, IKBKG, CDV3, FAF1, SCRIB,
MAPK10, MARCO, XAF1, GSTA5, AVPR1A

Decreased expression (271):
OCSTAMP, RHOV, BEND7, CDK5R2, GRIN3A, GADD45A, LNPEP, LAD1, URI1, SERPINA12, FOS, ELOVL3, BRI3, UNC119, NCEH1, FAM114A1, ZNF398, AKR7A2, UPB1, PPP1R9A, OMD, SPATA17, TTC5, RAB32, GNA14,
SAA2-SAA4, ZNF397, STAP1, MOGAT1, MESD, CKAP2L, TSKU, TIAM2, BIN1, CDK5, DPY19L3, LMTK1, LSM5, MSGN1, AQP4, HYCC1, PLIN4, SLC23A1, UBXN8, UCK1, CXCL2, TTC39C, PSD3, PROCA1, SEC14L3,
ADGRV1, GALM, MAMSTR, FRZB, OSBPL3, DIO1, CAV1, TMEM205, PRKCZ, ONECUT1, TUSC3, MIEN1, CYP7B1, SERPINE2, AADAT, EPHA3, EPGN, EGR1, BMS1, SLC25A30, BHLHA9, LOC729800, SUSD4, SUCNR1, ARG2,
NAT8, CYP8B1, TSPYL4, HES6, CCDC22, CNOT12, SAA1, MTERF2, ATP23, FBF1, LEKR1, LCN2, SLC13A3, SLC6A9, ASIC5, ZNF317, C6, RAI1, DCT, NUBPL, BAG3, FHIT, PAQR7, SERTM1, CPLX2,
ZAR1, CARMIL1, ALAS1, PSMA8, KDM3B, ASNS, ETF1, ZNF329, SCARA5, ZAP70, NXPE2, KRT77, KIF14, BCL6, TPK1, ZFAND1, VNN1, CELA1, CBX2, ERMP1, SPC25, OBP2B, SDCCAG8, WDR19, PEX5L,
FBXL18, CLSTN3, NETO2, UTRN, MYO5A, SDR9C7, FAM89A, MOXD1, CREB3L1, GPRC5B, NOCT, CAPN8, PEPD, SMARCA5, CLPP, SNTB2, CMTR2, SLC22A3, SLC10A2, TLR5, PRPS1L1, ARSG, CIDEA, DUS2, BABAM1,
H3C8, KRTCAP3, METTL24, PAX9, DMP1, MND1, INHBE, FUNDC2, OLIG1, COLEC12, TTLL10, KLRG1, FRMD3, DRC8, ZNF24, MAL2, LAIR1, ACYP2, DUSP23, ADAM17, SHBG, DEGS1, CHRNB1, CAMK2N2, MEN1,
SAP130, GCK, CLCC1, RPS6KA5, EPPIN-WFDC6, FAM168B, H4C16, GSDMC, FAM47E, MAPKAPK2, SOX4, DHRS7B, CRYGN, PELP1, LOC102723899, PMM1, LGALS1, NFKBIE, SLC22A7, SETDB1, PPP1R14A, DBP, ALAS2, GPX7, CYP7A1,
H3C3, RAB37, NLRP12, CYP2U1, FITM1, PTGER3, DHX30, GPC1, STEAP4, SULT1C3, LDHC, MTNR1A, PNLDC1, ZBED5, SLC9A6, ID3, PFN2, MINPP1, ABCG2, ATMIN, TSC22D1, AHCYL2, CD207, TRIAP1, ARFGAP3,
VIT, CCDC61, CSGALNACT1, CHPT1, GNAI1, SULT1B1, FGD4, MYC, ZSWIM7, MYSM1, CLIP4, APOA4, CCM2L, FBXL13, FABP2, UGT3A1, UQCRB, RAB7A, FBLN1, TTC39B, TPMT, UMOD, AP4E1, RBBP9, MTX3,
CYP4A22, FAM178B, ZC3H12A, USP10, PIGF, GJC2, INSL6, ARID2, GSK3B, PRKAA2, PUDP, IFT70B, SMO, METTL4, F2R, SAMSN1, SCO1, SLC35E3, ABCB9, AGPAT1, FITM2

Gene list: CLPP_KO_GDS4791_375_mouse_liver
Study: GDS4791
Link: http://www.ncbi.nlm.nih.gov/geo/query/acc.cgi?acc=GDS4791
